Gene set: CPC013 A375 6H-geldanamycin-10.0
Species: Homo sapiens
Database: Enrichr library LINCS L1000 Chem Pert
Set type: genes differentially expressed after treatment with a drug or compound
Resource: https://clue.io/

Up-regulated or higher (63):
EML3, CALCRL, BATF, C6orf47, ATP11B, DR1, ERLIN1, DICER1, ACO2, BRD3OS, HNRNPH2, DST, IL16, DUSP22, LHX1, ESR1, HADH, ANAPC5, AGO2, C2CD2L, HESX1, RETREG2, ZNF586, RPA2, PHGDH,
MELK, AURKA, ADRA1A, CXCL10, SOX11, MARS1, ASIC2, PKP3, PLS1, ANGPT2, PTK2B, FERMT2, MPC2, CALM1, DKK3, CFH, APAF1, DSG2, BTBD7, PRAF2, VPS26C, BSPRY, COPS8, CRH, BNIP3,
ITSN1, CCDC144A, MAN2B1, ETF1, ITIH3, GABBR1, CYP51A1, HSP90B1, LSM14A, NPY, MTF2, JUN, ABR

Down-regulated or lower (25):
- HUNK (hormonally up-regulated Neu-associated kinase)
- HTR2C (5-hydroxytryptamine receptor 2C)
- AMDHD2 (amidohydrolase domain containing 2)
- NR4A3 (nuclear receptor subfamily 4 group A member 3)
- CARMIL1 (capping protein regulator and myosin 1 linker 1)
- ZMYM2 (zinc finger MYM-type containing 2)
- SESN1 (sestrin 1)
- CXCR4 (C-X-C motif chemokine receptor 4)
- PSMD2 (proteasome 26S subunit ubiquitin receptor, non-ATPase 2)
- ASAP2 (ArfGAP with SH3 domain, ankyrin repeat and PH domain 2)
- HLA-DMA (major histocompatibility complex, class II, DM alpha)
- GP2 (glycoprotein 2)
- CLDN11 (claudin 11)
- PTPN1 (protein tyrosine phosphatase non-receptor type 1)
- CHD7 (chromodomain helicase DNA binding protein 7)
- PCLAF (PCNA clamp associated factor)
- CCDC81 (coiled-coil domain containing 81)
- BTK (Bruton tyrosine kinase)
- CBS (cystathionine beta-synthase)
- ELAC2 (elaC ribonuclease Z 2)
- LINC01565 (long independently transcribed non-coding RNA 1565)
- HS3ST1 (heparan sulfate-glucosamine 3-sulfotransferase 1)
- NOX4 (NADPH oxidase 4)
- SMYD3 (SET and MYND domain containing 3)
- HTR3A (5-hydroxytryptamine receptor 3A)
